CPC014 HT29 6H-BRD-U25771771-10.0
Homo sapiens, Enrichr library LINCS L1000 Chem Pert

Set type: genes differentially expressed after treatment with a drug or compound
Resource: https://clue.io/

Up-regulated or higher (63):
- TBC1D1 (TBC1 domain family member 1)
- GNAI2 (G protein subunit alpha i2)
- OR2B2 (olfactory receptor family 2 subfamily B member 2)
- PPFIBP2 (PPFIB scaffold protein 2)
- DSG2 (desmoglein 2)
- HAVCR1 (hepatitis A virus cellular receptor 1)
- PPFIBP1 (PPFIB scaffold protein 1)
- C5 (complement C5)
- PPIA (peptidylprolyl isomerase A)
- ADA (adenosine deaminase)
- NOTCH1 (notch receptor 1)
- PKP3 (plakophilin 3)
- IGF1R (insulin like growth factor 1 receptor)
- ZNF148 (zinc finger protein 148)
- KCNQ2 (potassium voltage-gated channel subfamily Q member 2)
- NAXD (NAD(P)HX dehydratase)
- LOXL3 (lysyl oxidase like 3)
- HIGD1B (HIG1 hypoxia inducible domain family member 1B)
- ANXA2P2 (annexin A2 pseudogene 2)
- PTGDR (prostaglandin D2 receptor)
- IDUA (alpha-L-iduronidase)
- NPAS2 (neuronal PAS domain protein 2)
- TPI1 (triosephosphate isomerase 1)
- ATXN2L (ataxin 2 like)
- PROS1 (protein S)
- CCNA2 (cyclin A2)
- DNAJC6 (DnaJ heat shock protein family (Hsp40) member C6)
- DUT (deoxyuridine triphosphatase)
- PMM2 (phosphomannomutase 2)
- ACOX1 (acyl-CoA oxidase 1)
- EBP (EBP cholestenol delta-isomerase)
- TRPM3 (transient receptor potential cation channel subfamily M member 3)
- ELAVL1 (ELAV like RNA binding protein 1)
- NR1H2 (nuclear receptor subfamily 1 group H member 2)
- MAPKBP1 (mitogen-activated protein kinase binding protein 1)
- SMC1A (structural maintenance of chromosomes 1A)
- HSPA1L (heat shock protein family A (Hsp70) member 1 like)
- FAM135A (family with sequence similarity 135 member A)
- AREG (amphiregulin)
- CDC14A (cell division cycle 14A)
- KRT31 (keratin 31)
- IFNGR1 (interferon gamma receptor 1)
- ADH5 (alcohol dehydrogenase 5 (class III), chi polypeptide)
- GJD2 (gap junction protein delta 2)
- TAF6 (TATA-box binding protein associated factor 6)
- CYP2E1 (cytochrome P450 family 2 subfamily E member 1)
- MNAT1 (MNAT1 component of CDK activating kinase)
- NPAS1 (neuronal PAS domain protein 1)
- ANXA2P1 (annexin A2 pseudogene 1)
- ALDOB (aldolase, fructose-bisphosphate B)
- CDHR1 (cadherin related family member 1)
- ARHGAP19 (Rho GTPase activating protein 19)
- CAPN10 (calpain 10)
- ARID4B (AT-rich interaction domain 4B)
- WSB1 (WD repeat and SOCS box containing 1)
- CAPN1 (calpain 1)
- CRY2 (cryptochrome circadian regulator 2)
- GPR12 (G protein-coupled receptor 12)
- HBS1L (HBS1 like translational GTPase)
- XIST (X inactive specific transcript)
- IL22RA1 (interleukin 22 receptor subunit alpha 1)
- NPHP4 (nephrocystin 4)
- ATP6V0E1 (ATPase H+ transporting V0 subunit e1)

Down-regulated or lower (39):
ABCF1 AIF1 ARF1 ARHGAP29 ATG2B AURKA BMP1 CABIN1 CCL5 CCN2 CHI3L1 COBLL1 COLGALT2 CRYZL1 CTTN DPP6 EDA EED FAHD2A FBN1 FKBP4 G3BP1 GAD1 GINS1 HLA-DRA
HS3ST1 IFNA2 LPGAT1 MRPL19 NCK2 NIPSNAP1 NOS3 RIGI RXYLT1 SESN1 SH3BP5 TMEM248 TNIP1 TSPAN4
